Organism: Homo sapiens
Source: Enrichr library LINCS L1000 Chem Pert
Set type: genes differentially expressed after treatment with a drug or compound
Resource: https://clue.io/

Up-regulated or higher (67):
ABAT, ACSL1, ADGRE5, ADGRG1, AKR1B1, AKR1C1, AKR1C2, AKR1C3, ASNS, ATP5MC2, ATP9A, BDH2, CAMK2N1, CCNG2, CDKN1C, CRYAB, CSGALNACT1, CYFIP2, CYP4F3, DBI, DDIT4, DEGS1, EIF1AY, ELP1, EMX2,
FOXN3, GOLGA8H, GSN, GSTA4, HMOX1, ID2, IGFBP1, KDM5D, KIZ, MAP1B, MTHFD2, MVP, MYH11, MYO10, NEFL, NIBAN1, NUPR1, PDGFC, PHGDH, PSAT1, PTGER4, PTN, PTX3, S100P, SATB2,
SERPINA3, SERPINE2, SESN1, SIDT2, SLC39A8, SLC7A11, SNHG32, SNX10, SORBS3, SPP1, SRPX, SULT1C2, TCN1, TGFA, VAT1, VDAC1, VIM

Down-regulated or lower (46):
KRT18, TENT4A, SERPINE1, CCN1, ALDOA, LOC100505650, FGFR2, DUSP6, DNAJA3, LUM, IGHM, IER3, KRT8, KRT19, GAL, H1-0, PLAU, HACD1, IGKC, GRWD1, XIST, EPCAM, GBP1, SORL1, UBE2N,
SMAD1, RRM2, TSPAN4, MICAL2, CTNND1, GATA3, COL11A1, TRIP13, PLOD3, CDC42, MELK, PRDX2, TCFL5, SST, THBS1, GMPR, VAMP8, YWHAE, TIMP3, TOP1, CXCL13

Gene list: LJP007 HEPG2 24H-tivozanib-10
